Organism: Homo sapiens
Source: Harmonizome dataset Tahoe Therapeutics Tahoe 100M Perturbation Atlas
Set type: drug perturbation
Association: gene-drug perturbation associations by differential expression of gene following drug perturbation
Measurement: gene expression by RNA-seq

Increased expression (100):
AKAP12, PLAT, TFPI, ZMYND8, SERPINE1, STXBP5, MT1X, MT2A, FKBP5, FN1, SORBS2, ERRFI1, HIPK2, SPTBN1, EFNA5, AHNAK, PRELID2, DNER, FRMD4A, GLIS3, SOD2, NEBL, CDC42BPA, NAV2, DHRSX,
NUCKS1, MBNL1, LOX, SAA2, COL3A1, TANC2, ABLIM3, CDH13, PTX3, TOP1, GPC6, GNB4, VIM, HERC4, RBMS1, BPTF, ABTB2, JCAD, RABGAP1L, SEMA3C, CHD9, LPP, MAML2, ANKRD12, PDZD2,
CENPF, ANTXR1, SAA2-SAA4, MYO9A, ANKRD1, TNS3, FTH1, IMMP2L, ITSN1, SH3RF3, SMYD3, SBF2, HIP1, ANGPTL4, CDK6, GREB1L, KLF6, COL5A1, PID1, RPS6KA2, UGP2, GDI2, LDLRAD3, ALCAM, ARL6IP1,
JAK1, BIRC6, CRIM1, CDK13, CD99, SDCCAG8, DGKG, IL6ST, PALM2AKAP2, GOLGB1, PCDH7, ARB2A, CUX1, RAI14, UBE2E2, BBS9, DLGAP3, HECW1, MMP12, RBMS3, IGF2BP2, ANKIB1, ITGAV, ID1, CDK19

Decreased expression (100):
DCBLD2, NDRG1, ABCA1, HSPA5, IGFBP3, DLG1, KCNMA1, GAPDH, CD44, ELL2, HSP90B1, SPARC, BHLHE40, SCD, SLC5A3, SH3BP5, RSAD2, LOXL2, UAP1, SQSTM1, PKM, AUTS2, THBS2, TNFRSF10B, P4HB,
FBN1, ZMIZ1, PHLDA1, LOC112694756, KLF7, ADM, NHS, FBXL7, RUNX1, C1D, TMSB10, RHOBTB3, FAM107B, ZEB1, HIVEP3, ERO1A, ITGB1, PSD3, CCND1, FLNB, PLOD2, APBB2, HILPDA, SLC8A1, MBNL2,
SLC6A6, UBA6, ADAM19, AFDN, SP3, SOX9, RNMT, SHB, TEAD1, FOSL1, MRPS6, DPYSL3, PLAUR, SLC22A23, TAPBP, LPCAT2, B4GALT5, IFIT3, TSC22D2, RAI1, SEMA5A, CACNA2D3, MYADM, IFITM3, KIAA1217,
PARP14, SLC7A5, INSIG1, ITGA5, PTMA, TMOD1, MSI2, GPRC5A, MXI1, ZBTB7C, YWHAQ, ACTN4, IFIT2, VEGFA, WARS1, WDFY1, SLC39A11, TNIP1, AFF4, PGK1, HS3ST3A1, ARL15, RICTOR, GBE1, PJA2

Gene list: Dexamethasone_A-172
Dexamethasone perturbation in A-172 cell line (Tahoe Therapeutics)
